# IKBKE

Organism: Homo sapiens
Source: Harmonizome dataset CM4AI KOLF21J CRISPRi Gene Perturbation Atlas
Set type: gene perturbation
Association: gene-gene perturbation associations by differential expression of gene A following perturbation of gene B
Measurement: gene expression by RNA-seq

inhibitor of kappa light polypeptide gene enhancer in B-cells, kinase epsilon. IKBKE is a noncanonical I-kappa-B (see MIM 164008) kinase (IKK) that is essential for regulating antiviral signaling pathways. IKBKE has also been identified as a breast cancer (MIM 114480) oncogene and is amplified and overexpressed in over 30% of breast carcinomas and breast cancer cell lines (Hutti et al., 2009 [PubMed 19481526]).[supplied by OMIM, Oct 2009] (NCBI Entrez Gene Database, 9641)

Increased expression (195):
ITGBL1, HINT2, BSX, RTN4RL1, CNTN6, OR13A1, STARD6, CHRM4, CLRN2, CEP295NL, TSPAN8, POU3F2, SACK1D, SLPI, SLC22A7, PRR22, FGD2, TEX13C, FNDC11, RTL5, FAM81B, GBP4, NMUR1, ADAMTS12, SLC5A1,
CHRND, GPR52, NPAP1, RRAD, SLC22A13, MGAM2, PCDHGB3, NCF1, CASP5, CD300LB, OLIG2, CORO2B, MRC1, LGALS4, SIK2, PRDM12, BHMT2, MYH4, CCNE2, GMFG, TRPV6, SPRR1B, ALPK2, MYOM3, TLX2,
SPINK13, UCN, UGT2A1, CNGA3, KL, IMPG1, OR52E5, KIT, CYLC1, SMLR1, CEACAM6, FMOD, SHQ1, HOXC13, HTD2, H3C13, CFAP97D2, REELD1, OR56B2, GPR132, PGA5, OR2L2, ZACN, LURAP1L, RNF17,
OR5P3, P2RY4, RGS9BP, ATP13A5, FOXD4, VIT, MAGEB1, IRF5, RUNDC1, LIX1, TLR6, AWAT1, PGC, APOBEC1, DRC5, DRD5, NT5C1A, CSTA, GRIN1, ERICH4, HOXA7, CH25H, SLC38A8, PCDHGB5, SMIM22,
PSG3, TBPL2, SLC40A1, TCF21, TESPA1, PATE4, URAD, KCTD20, POU2AF1, TRIM50, PAGE4, MCCD1, ERICH6B, PPP1R14C, RNASE13, KLF1, CYSLTR1, DQX1, DAPK1, RGS8, MYLK2, CAMK1G, CHRM1, KCNA5, GLT6D1,
FOXP3, CCNA1, LYZL2, TGM1, CD226, MRGPRX3, LMX1B, SFTA2, DDX53, PPEF2, WDR17, CMPK2, SLC7A4, OR13G1, CROCC2, CSF3R, REG1A, CARD9, C13orf42, ETFA, DNAJA3, CASS4, HLA-DOB, ZNF81, C1orf202,
RGPD2, TCEA1, CCDC25, ZWINT, APOLTP, RELL2, PDE6C, CPLX1, TAS1R1, SLC17A6, TYW5, LPGAT1, CDK3, SDHC, ODAD1, ZNF684, FZD8, ULK3, SHISA4, PIERCE2, TARBP1, ZNF625, KCNAB3, PDS5A, SPMIP11,
LONP2, MGAT5, XRCC6, TBX19, MBNL1, TMEM234, PLEKHA4, EMID1, ABCC2, MAML1, AK1, KLC2, SV2B, TTYH2, ZNF488, MPG, TRAPPC10, GEMIN8, STYXL1, TBCK

Decreased expression (113):
RFX8 TMEM190 IKZF3 RPL7A OVGP1 TCAP ASMT MLIP USHBP1 PNPLA1 OR1F1 MUC20 TICAM2 CHAD AQP1 VTCN1 CARD6 DMTN WFDC11 IZUMO4 FETUB SLC25A41 MFAP4 TRIM74 DNASE2
HOMER2 CILP2 LGR5 LMO1 P2RY8 PRSS21 ROR2 DLK2 VAV1 MINDY4B GTF2A1L GDPD2 TMEM238L APBB3 CLDN14 N4BP2L2 STUB1 ACTN1 KLF4 ADCY4 PCDHB11 MAP1A SYT15 SMIM41 MUC12
SLC26A2 CEP152 TRIM27 FAM184B TADA3 FAM124B CASD1 ZFAND4 MEF2B ABCC5 METTL26 HAS2 PSMG3 URM1 TP73 PHGDH CEP95 SNRNP40 GOLGA6L10 RPAIN RGPD6 H4C11 RSKR RASGRP3 GUCA1B
KCNN1 CTCFL TXNDC11 SMG1 RPS27A ZFP91 TRMT44 ONECUT2 RER1 MARCHF7 RAB42 NDUFA7 MCAT MEX3D ETV4 MTCH2 IL32 XG TCF15 TGFBR1 IWS1 ST3GAL1 LMCD1 ARMC12 ZNF454
SARNP SH3YL1 CNGA4 ADPGK ZNF791 FARS2 HTATIP2 GMNN ATG12 KCNQ3 PRKCH OSBPL11 CDKN2AIP
